Organism: Homo sapiens
Source: Enrichr library LINCS L1000 Chem Pert
Set type: genes differentially expressed after treatment with a drug or compound
Resource: https://clue.io/

Up-regulated or higher (21):
ACTL7A, AKT1, ASAP2, CAPN10, CAPRIN1, CDKN2D, CHD5, CNOT7, DTNA, GART, HAVCR1, ICAM2, IGLL1, L1CAM, NPAS2, NPR2, NPR3, NQO2, NR0B1, NR0B2, QKI

Down-regulated or lower (49):
TIMM17B, CALR, FOLH1, AKR1B1, CD84, CHIC2, ASGR2, COA1, PAFAH1B3, GABRG2, C19orf53, C2CD2, CLTCL1, APOC4, ATG12, PLEKHM1, OXCT1, HMBS, DCAKD, ZC2HC1C, SOX11, CASP3, SRC, KIFBP, PSME2,
CNOT4, CD86, HDGFL3, BCKDHB, LSR, AP3S2, DLEC1, AMD1, CTNND1, HGD, NGRN, LYRM1, GRK3, BRCA2, MYL9, VIPAS39, CIAO3, HNRNPH2, BABAM2, ATP5MJ, EED, COLGALT2, LAGE3, ESRRA

Gene list: CPC014 VCAP 24H-s1064-10.0
